Organism: Homo sapiens
Source: Harmonizome dataset Tahoe Therapeutics Tahoe 100M Perturbation Atlas
Set type: drug perturbation
Association: gene-drug perturbation associations by differential expression of gene following drug perturbation
Measurement: gene expression by RNA-seq

Increased expression (100):
CXCL8, NAMPT, HIF1A, HSP90AA1, NPM1, PABPC1, PRRC2C, RNF145, CD109, RBPJ, GOLGA4, WAC, MAP4K4, SPAG9, SOD2, SUCO, HSP90AB1, YWHAZ, RICTOR, TXNRD1, FAT1, HSPA5, ERO1A, UBA6, EEF2,
NFKB1, RBM39, PTMA, NUP58, ACBD3, CXCL2, QKI, COPA, OGA, SPTBN1, VIM, NEK7, MARCHF6, MAP4K5, CSF2, GPBP1, RLF, RTN4, FXR1, XPO1, CENPF, DHX15, PPP1R15A, WDR43, NOP58,
WDR45B, DHX9, MATR3, LCORL, YME1L1, EREG, SQSTM1, SNX9, HSPD1, TFG, PSMD14, TM9SF3, KMT2E, NAP1L1, PPP2R2A, SEC23A, EPS8, APP, FOSL1, ANXA5, TPR, COG5, JMJD1C, RPS6, ADAM17,
RHEB, GAPDH, MAP3K2, ERBIN, PLEKHB2, SEPTIN7, HELZ, UGCG, ZFAND3, ELL2, ANLN, RAB8B, BIRC6, PSME4, NFKBIA, TAF1D, HSPH1, KTN1, RAD21, NUCKS1, DUSP5, RBM25, HSPA8, SFTPA2, CLINT1

Decreased expression (100):
- NRG1 (neuregulin 1)
- FN1 (fibronectin 1)
- HMGA2 (high mobility group AT-hook 2)
- ASPH (aspartate beta-hydroxylase)
- GLIS3 (GLIS family zinc finger 3)
- EFNA5 (ephrin A5)
- VCL (vinculin)
- GBE1 (1,4-alpha-glucan branching enzyme 1)
- ITGA1 (integrin subunit alpha 1)
- EXT1 (exostosin glycosyltransferase 1)
- AEBP2 (AE binding protein 2)
- LIMCH1 (LIM and calponin homology domains 1)
- RAI14 (retinoic acid induced 14)
- INTS6 (integrator complex subunit 6)
- SLC5A3 (solute carrier family 5 member 3)
- KCNMA1 (potassium calcium-activated channel subfamily M alpha 1)
- ITGA2 (integrin subunit alpha 2)
- TMSB10 (thymosin beta 10)
- PLCB1 (phospholipase C beta 1)
- SYT1 (synaptotagmin 1)
- MBD5 (methyl-CpG binding domain protein 5)
- IFI27 (interferon alpha inducible protein 27)
- DNAH5 (dynein axonemal heavy chain 5)
- ZBTB20 (zinc finger and BTB domain containing 20)
- CYP1B1 (cytochrome P450 family 1 subfamily B member 1)
- MAML2 (mastermind like transcriptional coactivator 2)
- ZC3HAV1 (zinc finger CCCH-type containing, antiviral 1)
- LRMDA (leucine rich melanocyte differentiation associated)
- MRPS6 (mitochondrial ribosomal protein S6)
- LOXL2 (lysyl oxidase like 2)
- IMMP2L (inner mitochondrial membrane peptidase subunit 2)
- TAS2R14 (taste 2 receptor member 14)
- AGAP1 (ArfGAP with GTPase domain, ankyrin repeat and PH domain 1)
- CDH11 (cadherin 11)
- ZSWIM6 (zinc finger SWIM-type containing 6)
- KCNQ5 (potassium voltage-gated channel subfamily Q member 5)
- PALLD (palladin, cytoskeletal associated protein)
- RAD51B (RAD51 paralog B)
- TENM4 (teneurin transmembrane protein 4)
- BICD1 (BICD cargo adaptor 1)
- LRRC23 (leucine rich repeat containing 23)
- TGFA (transforming growth factor alpha)
- PRKCA (protein kinase C alpha)
- TBC1D22A (TBC1 domain family member 22A)
- PDE4D (phosphodiesterase 4D)
- SOX4 (SRY-box transcription factor 4)
- DCBLD2 (discoidin, CUB and LCCL domain containing 2)
- SOX5 (SRY-box transcription factor 5)
- DPYD (dihydropyrimidine dehydrogenase)
- TRIO (trio Rho guanine nucleotide exchange factor)
- TNS3 (tensin 3)
- OXR1 (oxidation resistance 1)
- SLC35F3 (solute carrier family 35 member F3)
- ERRFI1 (ERBB receptor feedback inhibitor 1)
- RNF213 (ring finger protein 213)
- TSHZ2 (teashirt zinc finger homeobox 2)
- FAM20C (FAM20C golgi associated secretory pathway kinase)
- CNIH3 (cornichon family AMPA receptor auxiliary protein 3)
- TTC28 (tetratricopeptide repeat domain 28)
- IFI6 (interferon alpha inducible protein 6)
- NTN4 (netrin 4)
- IFI44L (interferon induced protein 44 like)
- GRB10 (growth factor receptor bound protein 10)
- TSC22D1 (TSC22 domain family member 1)
- PRH1 (proline rich protein HaeIII subfamily 1)
- HLA-B (major histocompatibility complex, class I, B)
- NAV1 (neuron navigator 1)
- PTPRD (protein tyrosine phosphatase receptor type D)
- RASAL2 (RAS protein activator like 2)
- SFRP1 (secreted frizzled related protein 1)
- RABGAP1L (RAB GTPase activating protein 1 like)
- VEGFC (vascular endothelial growth factor C)
- TANC2 (tetratricopeptide repeat, ankyrin repeat and coiled-coil containing 2)
- PRELID2 (PRELI domain containing 2)
- SEMA4A (semaphorin 4A)
- CUX1 (cut like homeobox 1)
- ENO2 (enolase 2)
- IFI16 (interferon gamma inducible protein 16)
- HIPK2 (homeodomain interacting protein kinase 2)
- IGFBP3 (insulin like growth factor binding protein 3)
- ABCC3 (ATP binding cassette subfamily C member 3)
- NRP1 (neuropilin 1)
- ETV6 (ETS variant transcription factor 6)
- MCL1 (MCL1 apoptosis regulator, BCL2 family member)
- IGFBP5 (insulin like growth factor binding protein 5)
- RPH3AL (rabphilin 3A like (without C2 domains))
- CCDC138 (coiled-coil domain containing 138)
- NBEA (neurobeachin)
- SUMF1 (sulfatase modifying factor 1)
- AHRR (aryl hydrocarbon receptor repressor)
- EXOC4 (exocyst complex component 4)
- TRPS1 (transcriptional repressor GATA binding 1)
- TGFB1 (transforming growth factor beta 1)
- ITGA3 (integrin subunit alpha 3)
- CCSER1 (coiled-coil serine rich protein 1)
- EFCAB13 (EF-hand calcium binding domain 13)
- MLPH (melanophilin)
- DDX60 (DExD/H-box helicase 60)
- NHS (NHS actin remodeling regulator)
- RANBP17 (RAN binding protein 17)

Set: Niclosamide (olamine)_SW 900
Niclosamide (olamine) perturbation in SW 900 cell line (Tahoe Therapeutics)
